PRC2 Deficiency Down-Regulated Genes At 6 Mon PMID27526204
Mus musculus, Enrichr library HDSigDB Mouse 2021

Study: PMID:27526204
Set type: gene signatures collected for Huntington's disease research
Resource: https://www.hdinhd.org/

Genes (108):
- Aarsd1 (alanyl-tRNA synthetase domain containing 1)
- Abcd2 (ATP-binding cassette, sub-family D member 2)
- Abi3bp (ABI family member 3 binding protein)
- Actn2 (actinin alpha 2)
- Acvr1c (activin A receptor, type IC)
- Acvrl1 (activin A receptor, type II-like 1)
- Adora2a (adenosine A2a receptor)
- Akap9 (A kinase anchor protein 9)
- Ano3 (anoctamin 3)
- Arhgap33 (Rho GTPase activating protein 33)
- B3gnt2 (UDP-GlcNAc:betaGal beta-1,3-N-acetylglucosaminyltransferase 2)
- Bank1 (B cell scaffold protein with ankyrin repeats 1)
- Camkk2 (calcium/calmodulin-dependent protein kinase kinase 2, beta)
- Cap1 (cyclase associated actin cytoskeleton regulatory protein 1)
- Cckar (cholecystokinin A receptor)
- Cdadc1 (cytidine and dCMP deaminase domain containing 1)
- Chordc1 (cysteine and histidine rich domain containing 1)
- Chrm4 (cholinergic receptor, muscarinic 4)
- Clspn (claspin)
- Coch (cochlin)
- Commd1 (COMM domain containing 1)
- Cpne9 (copine family member IX)
- Cyp11a1 (cytochrome P450, family 11, subfamily a, polypeptide 1)
- Dazl (deleted in azoospermia-like)
- Ddit4l (DNA-damage-inducible transcript 4-like)
- Dgkb (diacylglycerol kinase, beta)
- Dmkn (dermokine)
- Drd1 (dopamine receptor D1)
- Drd2 (dopamine receptor D2)
- Dubr (Dppa2 upstream binding RNA)
- Etv1 (ets variant 1)
- Ezh1 (enhancer of zeste 1 polycomb repressive complex 2 subunit)
- Fancb (Fanconi anemia, complementation group B)
- Fbxo30 (F-box protein 30)
- Galntl6 (UDP-N-acetyl-alpha-D-galactosamine:polypeptide N-acetylgalactosaminyltransferase-like 6)
- Gamt (guanidinoacetate methyltransferase)
- Gask1b (golgi associated kinase 1B)
- Gcnt2 (glucosaminyl (N-acetyl) transferase 2)
- Gdpd1 (glycerophosphodiester phosphodiesterase domain containing 1)
- Gpr155 (G protein-coupled receptor 155)
- Gpr6 (G protein-coupled receptor 6)
- Gprin3 (GPRIN family member 3)
- Gpx6 (glutathione peroxidase 6)
- Homer1 (homer scaffolding protein 1)
- Htr1d (5-hydroxytryptamine (serotonin) receptor 1D)
- Ido1 (indoleamine 2,3-dioxygenase 1)
- Ighm (immunoglobulin heavy constant mu)
- Inf2 (inverted formin, FH2 and WH2 domain containing)
- Ivns1abp (influenza virus NS1A binding protein)
- Jcad (junctional cadherin 5 associated)
- Kazn (kazrin, periplakin interacting protein)
- Kcnd2 (potassium voltage-gated channel, Shal-related family, member 2)
- Klhl1 (kelch-like 1)
- Klhl4 (kelch-like 4)
- Klk6 (kallikrein related-peptidase 6)
- Krt12 (keratin 12)
- Lingo3 (leucine rich repeat and Ig domain containing 3)
- Lpl (lipoprotein lipase)
- Lrrc10b (leucine rich repeat containing 10B)
- Marveld3 (MARVEL (membrane-associating) domain containing 3)
- Msi2 (musashi RNA-binding protein 2)
- Mtcl1 (microtubule crosslinking factor 1)
- Myo3b (myosin IIIB)
- Nexn (nexilin)
- Ninj2 (ninjurin 2)
- Nrep (neuronal regeneration related protein)
- Nuf2 (NUF2, NDC80 kinetochore complex component)
- P4ha1 (procollagen-proline, 2-oxoglutarate 4-dioxygenase (proline 4-hydroxylase), alpha 1 polypeptide)
- Pde10a (phosphodiesterase 10A)
- Pde7b (phosphodiesterase 7B)
- Phex (phosphate regulating endopeptidase homolog, X-linked)
- Pmch (pro-melanin-concentrating hormone)
- Prrg1 (proline rich Gla (G-carboxyglutamic acid) 1)
- Ptges3l (prostaglandin E synthase 3 like)
- Pxdn (peroxidasin)
- Ramp3 (receptor (calcitonin) activity modifying protein 3)
- Rasd2 (RASD family, member 2)
- Rasgrp2 (RAS, guanyl releasing protein 2)
- Rgs20 (regulator of G-protein signaling 20)
- Rgs4 (regulator of G-protein signaling 4)
- Rgs7bp (regulator of G-protein signalling 7 binding protein)
- Rgs9 (regulator of G-protein signaling 9)
- Rhobtb2 (Rho-related BTB domain containing 2)
- Rpe65 (retinal pigment epithelium 65)
- Rxrg (retinoid X receptor gamma)
- Ryr1 (ryanodine receptor 1, skeletal muscle)
- Sec14l3 (SEC14-like lipid binding 3)
- Sema3e (sema domain, immunoglobulin domain (Ig), short basic domain, secreted, (semaphorin) 3E)
- Sertad4 (SERTA domain containing 4)
- Slc10a4 (solute carrier family 10 (sodium/bile acid cotransporter family), member 4)
- Slc16a7 (solute carrier family 16 (monocarboxylic acid transporters), member 7)
- Slc18a2 (solute carrier family 18 (vesicular monoamine), member 2)
- Slc18a3 (solute carrier family 18 (vesicular monoamine), member 3)
- Slc30a10 (solute carrier family 30, member 10)
- Slc35d3 (solute carrier family 35, member D3)
- Slitrk2 (SLIT and NTRK-like family, member 2)
- Spry3 (sprouty RTK signaling antagonist 3)
- Stk32a (serine/threonine kinase 32A)
- Syndig1l (synapse differentiation inducing 1 like)
- Synpo2 (synaptopodin 2)
- Taf15 (TATA-box binding protein associated factor 15)
- Thbs4 (thrombospondin 4)
- Tmem229a (transmembrane protein 229A)
- Top2a (topoisomerase (DNA) II alpha)
- Trim9 (tripartite motif-containing 9)
- Trpc3 (transient receptor potential cation channel, subfamily C, member 3)
- Uba6 (ubiquitin-like modifier activating enzyme 6)
- Unc13c (unc-13 homolog C)
